Organism: Homo sapiens
Source: Harmonizome dataset CMAP Signatures of Differentially Expressed Genes for Small Molecules
Set type: small molecule perturbation
Association: gene-small molecule associations by differential expression of gene following small molecule perturbation
Measurement: gene expression by microarray

Increased expression (99):
AAK1, ACTG2, ADAM22, ALDH4A1, ANXA2P3, AP1S1, APBB2, ARC, ARL3, ARTN, BRCA2, CACNA2D2, CCPG1, CD1A, CDC25A, CHST8, CLCN7, CNOT8, CRIP1, CSTF2T, CTNS, CXXC4, DCAF15, DDX17, DIO2,
DOK4, DRC9, DTX2P1-UPK3BP1-PMS2P11, DUSP2, EAF2, EGFR, EPOR, FBXO31, FCMR, FKRP, FPGS, FUS, HFE, HNRNPA3P1, HTR1E, IGFBP5, IGHG1, INPP5B, ITGA3, JPT2, KANSL1L, KCTD7, KIT, KLHL25, LHX6,
MAP3K5, MOCS1, MPP3, NACA2, NADK, NCALD, NCOA2, NDRG2, NFATC1, NKX3-2, PBX2, PIGC, PIP5K1A, PPM1F, PPP2R5B, PTPN21, RAB11B, RAB6A, RASAL2, RCN1, RERE, RNMT, RPL23AP32, RPS3A, RUNX1,
SCAF4, SCAPER, SHANK2, SLC24A3, SPTBN1, STOML1, SUPT20H, SVEP1, TAFAZZIN, TBX19, TENT5C, TGFB2, TLK1, TNFSF9, TPMT, TRAF2, TUBA3D, USB1, ZBTB1, ZBTB22, ZDHHC14, ZHX3, ZMIZ2, ZNF428

Decreased expression (94):
ABHD18, ANXA1, ARHGAP11A, ARRB1, ASAP1-IT1, ATAD3A, ATP8B2, BAHD1, BAP1, BCL9, BCORL1, BGLAP, CCDC121, CCNO, CDK20, CLSPN, CNGB3, CST6, CYP1A1, CYP26A1, DEAF1, DYRK3, EPB41L5, EPPK1, ERMAP,
FMOD, GARRE1, GCNT2, GINS4, GNA14, GTF2H3, GUCY1B2, HLA-J, IDI2-AS1, IFIT5, INPP5E, IREB2, ISG20, JMJD4, KCNK12, KDM5C, KIF13B, LMCD1, LPAR4, MAB21L4, MAP3K1, MBTD1, MED18, MFSD11, MINDY3,
MTCP1, MUL1, NDE1, NEK11, NFAT5, OR7E156P, PCF11, PLA2G3, PLEKHB1, PRELID3A, PRPH, RASAL1, RECQL4, RNF19A, ROBO1, RPGR, SEMA4A, SEMA4D, SERPINF1, SGTA, SIRT6, SNAPC2, SRD5A3, SSR3, SYCP2,
TAGLN, TESC, TGIF1, TIPRL, TMPRSS3, TNS2, TOM1, TRAIP, TRMT2B, TSPYL2, TUT1, UBXN6, VASH2, WDR19, XRCC2, ZC3H3, ZNF365, ZNF611, ZNF721

Gene list: mevalolactone-3459
